# aminophylline-3036

Organism: Homo sapiens
Source: Harmonizome dataset CMAP Signatures of Differentially Expressed Genes for Small Molecules
Set type: small molecule perturbation
Association: gene-small molecule associations by differential expression of gene following small molecule perturbation
Measurement: gene expression by microarray

Increased expression (100):
ADARB1, TNP2, SMPD1, TACR1, APOBEC3G, OGFR, TECPR2, HOXB3, PREX2, CCL11, MAPK10, STRA6, PMS2P3, CEP112, ADRA2C, GUCA1A, ZNF750, NFKBIL1, PMCHL1, ZNF280B, PDE1C, EPHA1, CD200, TBC1D1, ALPK3,
PLD3, B3GAT1, KLF12, ACSBG2, SPPL2B, UCP1, GPR35, C2CD2L, MVD, NOX1, HOXC10, CPN2, CRB1, RAMP1, RSPH14, TNFRSF10D, CNTNAP2, CDK19, KCNK10, FBXL8, SIGLEC8, PLAAT2, NUDT18, MVP, NR2F2,
CYP2J2, MYCL, LIG3, DMP1, SLC13A3, C8B, HAP1, EGFR, IZUMO4, GUCY1A1, LGALS4, CCDC85B, ATP1A2, PLEKHS1, ACADS, ITPR2, PSG1, NOL3, AGFG1, SEMA3C, ST7L, GABARAPL1, EHD2, ZNF639, DNASE2,
RUFY3, PEX16, FUBP1, BTNL3, ID3, INHBC, SCARB2, TBX5, CA5B, LMTK1, SFN, MPPE1, BBS9, LMF1, KDM4B, ACTA1, DCAF11, PCDH11X, ARAP1, LILRA2, MADCAM1, PRRG2, HDAC6, FARP1, TNKS

Decreased expression (98):
- ABI3BP (ABI family member 3 binding protein)
- ADAMTS5 (ADAM metallopeptidase with thrombospondin type 1 motif 5)
- ADGB (androglobin)
- AEN (apoptosis enhancing nuclease)
- AGPAT3 (1-acylglycerol-3-phosphate O-acyltransferase 3)
- ALG12 (ALG12 alpha-1,6-mannosyltransferase)
- APOC4 (apolipoprotein C4)
- ARG1 (arginase 1)
- ARHGEF26 (Rho guanine nucleotide exchange factor 26)
- ARMCX4 (armadillo repeat containing X-linked 4)
- BAHD1 (bromo adjacent homology domain containing 1)
- BPHL (biphenyl hydrolase like)
- BTF3P11 (basic transcription factor 3 pseudogene 11)
- BTF3P12 (basic transcription factor 3 pseudogene 12)
- CASP5 (caspase 5)
- CASS4 (Cas scaffold protein family member 4)
- CD3D (CD3 delta subunit of T-cell receptor complex)
- CELP (carboxyl ester lipase pseudogene)
- CFAP69 (cilia and flagella associated protein 69)
- CFP (complement factor properdin)
- CHPF (chondroitin polymerizing factor)
- CLCN5 (Cl-/H+ antiporter 5)
- COL19A1 (collagen type XIX alpha 1 chain)
- CRISPLD2 (cysteine rich secretory protein LCCL domain containing 2)
- CROT (carnitine O-octanoyltransferase)
- CSGALNACT1 (chondroitin sulfate N-acetylgalactosaminyltransferase 1)
- DENND5B (DENN domain containing 5B)
- DVL1 (dishevelled segment polarity protein 1)
- ELAVL3 (ELAV like RNA binding protein 3)
- ERN2 (endoplasmic reticulum to nucleus signaling 2)
- EXO5 (exonuclease 5)
- FAAP24 (FA core complex associated protein 24)
- FAM120C (family with sequence similarity 120 member C)
- FBXL2 (F-box and leucine rich repeat protein 2)
- FGF23 (fibroblast growth factor 23)
- FNBP1L (formin binding protein 1 like)
- FURIN (furin, paired basic amino acid cleaving enzyme)
- GJA1 (gap junction protein alpha 1)
- H1-5 (H1.5 linker histone, cluster member)
- H2AC13 (H2A clustered histone 13)
- H3C2 (H3 clustered histone 2)
- H4C5 (H4 clustered histone 5)
- HERC3 (HECT and RLD domain containing E3 ubiquitin protein ligase 3)
- HOXC8 (homeobox C8)
- HYAL2 (hyaluronidase 2)
- IBA57 (iron-sulfur cluster assembly factor IBA57)
- IFT140 (intraflagellar transport 140)
- IL12RB1 (interleukin 12 receptor subunit beta 1)
- KCNMB3 (potassium calcium-activated channel subfamily M regulatory beta subunit 3)
- KRT20 (keratin 20)
- KRT81 (keratin 81)
- LOC100286895 (cell division cycle 27 homolog pseudogene)
- LOXL3 (lysyl oxidase like 3)
- LY6D (lymphocyte antigen 6 family member D)
- MAGEF1 (MAGE family member F1)
- MAPK3 (mitogen-activated protein kinase 3)
- MBL1P (mannose binding lectin 1, pseudogene)
- MBNL3 (muscleblind like splicing regulator 3)
- MRPS18C (mitochondrial ribosomal protein S18C)
- MYBPH (myosin binding protein H)
- NACA2 (nascent polypeptide associated complex subunit alpha 2)
- NCS1 (neuronal calcium sensor 1)
- NEK11 (NIMA related kinase 11)
- NKX3-2 (NK3 homeobox 2)
- NLGN1 (neuroligin 1)
- OLR1 (oxidized low density lipoprotein receptor 1)
- OPA3 (outer mitochondrial membrane lipid metabolism regulator OPA3)
- OR2F1 (olfactory receptor family 2 subfamily F member 1)
- PARP11 (poly(ADP-ribose) polymerase family member 11)
- PBLD (phenazine biosynthesis like protein domain containing)
- PDE6C (phosphodiesterase 6C)
- PGGT1B (protein geranylgeranyltransferase type I subunit beta)
- PGP (phosphoglycolate phosphatase)
- PLAT (plasminogen activator, tissue type)
- PLOD1 (procollagen-lysine,2-oxoglutarate 5-dioxygenase 1)
- PMP22 (peripheral myelin protein 22)
- PROCR (protein C receptor)
- PRSS21 (serine protease 21)
- PTPRS (protein tyrosine phosphatase receptor type S)
- RAPSN (receptor associated protein of the synapse)
- RPL23AP32 (ribosomal protein L23a pseudogene 32)
- SCAMP4 (secretory carrier membrane protein 4)
- SCGB2A2 (secretoglobin family 2A member 2)
- SH3BGR (SH3 domain binding glutamate rich protein)
- SLC17A2 (solute carrier family 17 member 2)
- SMR3B (submaxillary gland androgen regulated protein 3B)
- SPATA2L (spermatogenesis associated 2 like)
- SPINT1 (serine peptidase inhibitor, Kunitz type 1)
- ST8SIA5 (ST8 alpha-N-acetyl-neuraminide alpha-2,8-sialyltransferase 5)
- TFAP4 (transcription factor AP-4)
- TMEM53 (transmembrane protein 53)
- TRPC5 (transient receptor potential cation channel subfamily C member 5)
- TUFT1 (tuftelin 1)
- VNN1 (vanin 1)
- ZNF484 (zinc finger protein 484)
- ZNF675 (zinc finger protein 675)
- ZNF76 (zinc finger protein 76)
- ZNF768 (zinc finger protein 768)
